# Pharmacologic Ire1 Xbp1S Proteostasis GSE148802 2

Organism: Homo sapiens
Source: Enrichr library RNAseq Automatic GEO Signatures Human
Set type: genes differentially expressed between conditions of a GEO RNA-seq study

Up-regulated or higher (250):
SLC38A1, DDR2, MAGT1, UBE2J1, NUCB2, ENTPD7, ZBTB10, SRP19, NUS1, TMEM263, CRELD1, NFIL3, HSP90B1, WARS1, SELENOS, DNAJC3, COG3, STT3A, PJA2, USO1, GOLGA4, CDC42EP1, DNAJB11, TXNDC11, MPV17L2,
SELENOK, CDC6, ARL5B, IDI1, TMEM100, SESN2, SAT1, SLC39A14, CLIC4, FKBP2, TES, IBTK, PNP, CCN1, ZBTB8A, GOLT1B, CANX, SIAH2, CGA, CARS1, GORASP2, HK2, FKBP14, JDP2, EIF2AK3,
SLC7A11, ZC3H8, DDIT4, MSTO2P, MTDH, RGS2, SLC35B1, TMEM50B, RAB39B, AARS1, ZNF550, OSBP, EIF1, MTFR1, ARMCX3, ADAMTS1, ZNF165, HSPA5, PPIB, MCL1, UGDH, VLDLR, CHAC1, ADM2, ID4,
CHD2, TTC17, SLC7A5, CRELD2, MIA2, CCNB1IP1, HYOU1, MSTO1, VEGFA, CALR, COPG1, SHCBP1, HSPA13, TMEM214, MANF, LYSMD3, SUCO, SULF1, N4BP2, CHPF, DNAJC10, SETX, ALG2, ZBED3, ZFAND2A,
ARFGAP3, BET1, AC141586.5, P4HB, SLC10A7, BLTP3A, ALDH1L2, CEBPB, SLC1A4, ATF4, IFRD1, EIF4EBP1, CEBPG, ARRDC4, MTHFD2, TGDS, GOLGA5, RCAN1, GFPT1, SEC23B, PDIA3, TMED7-TICAM2, TMEM39A, GRPEL2, ERO1B,
SLC3A2, TMED10, TSPYL2, ARF4, TRIB3, CREB3L2, SEL1L, LMO4, OSTN, GOLGB1, GCC1, SDF2L1, NEU1, ZDBF2, SARS1, ASNSP1, RAB1A, RP11-384K6.6, DERL3, SEC24D, YPEL5, MBNL2, GOLPH3L, PREB, TRAM1,
NANS, RPN1, CTH, ERLEC1, CDK2AP2, CDR2, SLC33A1, SEC31A, GADD45A, H4C15, PMAIP1, PPP1R15A, SEC61A1, STC2, PDIA4, PRRC1, MAP1B, STARD4, PDIA6, TMED5, ATF2, TSC22D3, OSTC, ZCCHC12, GARS1,
SEC63, STX5, SYVN1, HSD17B7, ATP2A2, IVNS1ABP, NFXL1, MCFD2, EDEM1, DDIT3, MYC, LRIG3, SSR3, SLC30A5, SRPRB, LARP1B, SSR1, ZNF804A, ATF3, TMED7, SRPRA, KLF10, SLC6A9, TMED2, HS3ST3A1,
NFE2L2, PSAT1, ZRSR2P1, PSPH, RSL24D1, THAP5, TARS1, PCK2, NHSL1, MIS12, SLC38A2, SURF4, SLC7A1, RHOQ, SSR2, CALU, GMPPB, GZF1, DUSP12, FNDC3B, RNF113A, TVP23C-CDRT4, MIA3, CCDC163, ANTXR2,
SNHG32, TMEM41B, DUSP16, FICD, XBP1, CTBP2, ZBTB21, GPT2, MYDGF, DNAJB9, TUBE1, CREB5, HERPUD1, PLPP5, SERP1, ASNS, KLF9, DERL2, RAD9A, LBH, RP11-134F2.8, DNAJB5, UFM1, PGM3, XPOT

Down-regulated or lower (250):
ZFHX4, PRAME, GBA1, SPAG5, TTLL12, GM2A, SH3PXD2A, PROS1, CBX6, DPYSL5, SALL1, DCAF6, ARHGAP17, ZFTA, BCAM, KIAA0930, PON2, KIFC1, BCORL1, TBC1D2B, SALL2, TLE3, NAV1, NCDN, H1-10,
AXIN2, LINGO1, DEGS1, GALNT11, CERK, BUB1B, CCND1, UHMK1, TCAF1, SNN, AC255361.1, SCARF2, TNFRSF10D, FASTKD5, MAML1, YLPM1, EIF4E2, YWHAH, CNP, GTSE1, HOXB13, SIX1, CELSR1, COL4A1, TNRC6A,
CARHSP1, GPRC5B, ASH1L, ANKRD9, SAPCD2, SDC3, XYLT2, MLLT6, PTK7, KLHL42, SNRNP70, TBC1D13, TBC1D16, LUZP1, SMG8, MAGEE1, RBM38, BTN3A2, MGAT4B, PHETA1, SIX4, OGDH, TPST2, KPNA2, AURKA,
NACC1, EMILIN3, NFIX, CD59, BCAR1, NOTCH3, C1GALT1C1, CEP68, HYAL2, MINK1, SUFU, IGFBP5, HLX, LRP3, LRRC20, MEX3B, KANK2, RNF43, NKX2-5, MYO10, CANT1, MAP1A, ATP6V0E1, TMEM131L, PLPPR2,
NHSL3, PHF23, CDX2, RBM12B, KIAA0232, HSPA1B, CDCA2, LRFN1, CCNF, TNRC18, FITM2, BCL9, DYNC1LI2, PGAP6, ZBTB7A, TSPYL1, TGFBR3, TGOLN2, EEIG2, PRMT7, RBM14, TUBB4B, GREB1L, DNAJA1, PABPC4,
MAP3K5, CEMIP2, PITX1, DLGAP5, SZRD1, RBM12, AFF1, HS6ST1, CDCA3, MAP2K3, ZNF618, TIMP2, ITPKB, PIP5K1C, EFNB3, CGN, OGFR, INCENP, HOXA13, PLPP3, ITM2C, ANKRD52, TMEM250, NETO2, WNT5A,
MEX3A, PCF11, TBC1D9B, ABHD15, HIPK3, MAT2A, MKI67, JPT1, SPC24, TUBB, B4GALT5, VASH1, JRK, TMEM14A, NR2F1, LPCAT1, TMEM127, SEMA6A, LAMA5, SACK1D, MAF, LRFN4, MOB1A, VANGL1, DDX23,
PSRC1, ZC3HAV1, NCS1, PLK1, SIX2, UBAP2L, MAP3K4, LASP1, CMTM3, ARL4C, MEGF8, ATP5MC1, HSPA8, TMEM165, SLC38A10, SH3PXD2B, FAABTP, KREMEN1, HSPA2, EPB41L1, CHD8, ARHGDIA, BCHE, DYRK2, KDM3B,
CDKN2C, DGAT2, IFIT1, HOXC13, RGMA, LRRC3, P3H4, AGRN, ISL1, PCYOX1L, TNFRSF21, SH3BP4, SMIM30, BICD2, MYORG, KIAA2013, GEMIN4, BAHCC1, DCAF8, PCDH9, OAZ2, TFRC, FSCN1, PRR14L, NECTIN1,
TACC3, LGR4, COL26A1, ACTB, SPTBN2, CBX2, ACTG1, YIF1A, RBBP6, CSTF3, ATF5, IDH1, F2R, CELSR2, NYNRIN, MYO18A, SYNJ2BP-COX16, MTCL2, PLEC, SLITRK5, PIGQ, ZIC2, DNAJB1, PAK4, RIMS4

Study: GSE148802
